Set: REG3A
Species: Homo sapiens
Database: Harmonizome dataset LINCS L1000 CMAP CRISPR Knockout Consensus Signatures
Description: regenerating islet-derived 3 alpha. This gene encodes a pancreatic secretory protein that may be involved in cell proliferation or differentiation. It has similarity to the C-type lectin superfamily. The enhanced expression of this gene is observed during pancreatic inflammation and liver carcinogenesis. The mature protein also functions as an antimicrobial protein with antibacterial activity. Alternate splicing results in multiple transcript variants that encode the same protein.[provided by RefSeq, Nov 2014] (NCBI Entrez Gene Database, 5068)
Link: https://ncbi.nlm.nih.gov/gene/5068
Set type: gene perturbation
Association: gene-gene associations by differential expression of gene A following perturbation of gene B
Measurement: gene expression by L1000 assay

Increased expression (250):
GNAS, RPS4Y1, SPRED2, COG7, ALOX5AP, A2M, FABP7, CADM1, KDM5D, EIF1AY, S100A8, SLPI, CXADR, TIMP3, GGH, TNNC1, PUF60, TACSTD2, TNFSF10, TENT5A, BCAT1, SLC2A3, AQP3, CEMIP, TPM4,
RGCC, ZNF91, NEDD9, TARBP1, SIRT3, CXCL8, HACD1, SERPINB8, CLIC5, AKAP8, CEACAM1, FOLR1, ID3, SLC2A5, TGFBI, HS2ST1, LGALS3BP, ANXA3, HSPA1A, CRK, KRT14, HACD3, DDX3Y, DHRS2, YIPF5,
IFITM3, NDFIP1, LYPD1, ACTA1, NRCAM, GASK1B, ITGA6, CX3CR1, ZMAT3, DENND1B, BEX3, ACTN1, COPS7A, ANOS1, ITGB2, RBPJ, RSL1D1, MAN2A1, FGG, HSPE1, PGAM1, LCP2, NR4A2, IL1RAP, LRP4,
KLF6, AKIRIN1, CASP10, LPAR6, WFDC2, CHI3L1, NPIPB3, ELL2, DLK1, GNA13, EDN3, NUAK1, GDE1, MPHOSPH8, MARCKS, CHD7, TOX, RRS1, EXOC5, LAPTM4B, CPE, CCL20, KPNA4, S100A9, IL27RA,
SMYD2, GMFG, CLNS1A, RTN2, VSNL1, ESR1, IL10RB, LST1, TACC1, CTSB, SULT1A1, GAB2, HSPB8, CD200, PTPRO, SYNGR3, LITAF, CYP4B1, ZNF281, SCGB2A1, SLC47A1, RBMS1, MOXD1, SEZ6L2, DMD,
SMPX, ASAP1, QPRT, WIF1, TMEM230, HLA-DQA1, IL32, CDH2, WIPI1, MMP12, LARP1, JMJD6, NR4A3, IFITM1, NIBAN1, IFRD2, SLC12A8, COL11A1, ZYX, MAGT1, EMX2, ITIH2, MYL1, SPOCK2, BCL3,
CCN2, SNHG14, SNTB1, FLT1, TNFAIP3, C1QA, OGFOD1, FOXG1, ALG8, CLDN3, PADI2, CXCL2, TCTA, FYB1, LRRC8D, SPINK5, OLR1, CRYAB, PKD1P1, SATB2, NELL2, PSMA7, FCER1A, OSBPL10, CLCA4,
RNFT1, PAK1, GPC3, CCNB1IP1, RNF125, FCGBP, CFB, SNX7, PLEKHB1, YWHAB, E2F5, ENTPD1, HSPD1, CDH18, EGFL6, SLC7A6, ZNF44, NFKBIA, TLK2, VEGFA, CHRNA1, C1RL, CH25H, TNFSF4, RETREG1,
PPFIBP1, PRUNE2, ITGAM, ACTN4, PRTN3, LEPROT, LPP, SLC7A11, KCTD14, ST8SIA4, MS4A12, NCF2, MRPS28, IPO7, FKBP1A, PRSS21, SAMD4A, PCP4, TNFRSF10B, NPM1, KRT23, MYH3, IFNGR1, CANX, HNMT,
CD4, SLC17A6, TNNC2, MAGEA3, SEMA3B, KRT5, DENND2B, ETHE1, PPID, SYT17, TTN, MVP, RREB1, CCL4, RGS1, FRS2, LYRM2, PEG10, RNF114, HSPB1, ZNF195, ERC1, FCGR2A, IL2RA, CEBPA

Decreased expression (250):
SSBP2, HOXC6, GAPDH, CYP1B1, ADIRF, ZBTB18, AGR2, SMC1A, PLAAT3, TM4SF4, FIS1, METRN, BLNK, SPINK1, NTS, CCL19, SFRP1, SLC3A1, XIC, CA12, NUDT11, ARHGAP29, AKR1C3, EFEMP1, SERPINE2,
AKR7A2, CILP, PPP3CA, TMSB15A, SRPX, IGFBP6, RNASE1, SRC, GATM, ANXA10, RRAGA, DPYSL2, NID2, KIAA0930, TOB1, AKR7A3, AEBP1, AMIGO2, GSTA1, FAM3C, CDC20, GOLM1, PLAAT4, ALDOB, LTBP2,
SLC4A4, FXYD2, KRT19, MN1, HOXC10, LOXL1, WASF1, LPAR1, MCUB, MMP1, AXL, GULP1, EMP3, ARPP19, NT5E, LAMP5, NEK2, PIR, ZDHHC6, CKS2, LUC7L3, ALDH2, MAP7, GRB14, REG1A,
PRSS3, OSR2, PBLD, SUV39H1, CYB5A, SAP30, DEPP1, CST3, MAGED1, MAOA, HMGB3, ADGRG6, IMPA2, AHNAK2, TOX3, CRIP1, AKAP7, COMP, EPCAM, TXNIP, EVA1B, HMGN5, POU2AF1, CHEK2, PDCD4,
DUSP5, TFF3, BAD, HMGB2, CTBP2, CLEC3B, SYNE2, ISYNA1, CLU, FKBP1B, REG3A, C2CD5, G0S2, FADS1, TBC1D9, EREG, RAB40B, SFRP4, PRODH, PPP1R3C, CDKN2A, FGFR3, DCLK1, CYP2C9, CFD,
SLC7A7, CYFIP2, PSD3, PDGFRA, DPP4, PPARG, CYP2C18, MARCHF8, MACROD1, PDGFRL, INSIG1, DCXR, C7, PDE10A, GNG12, MGP, CCNG2, HERPUD1, HIP1R, OFD1, TFF2, UGCG, TMC5, GALNT10, PAX5,
PFKL, TIMM22, ALDH1A3, HMGN3, RAB25, SPINT2, FOXD1, APOBEC3G, RHOD, ANPEP, ZNF423, FBLN2, BUB3, TMEM164, RAB11A, ECT2, STEAP1, VPS13C, CENPM, MT1E, BCL2L1, TPSAB1, TOM1L1, CD79A, CCNF,
MS4A1, DDAH1, CXCL12, OAT, UBA1, SH2B2, HPGD, ALDH7A1, CPS1, MYO5C, UPK1B, MTMR1, VRK1, KHK, LONP2, HS3ST1, TFF1, NOTCH2, F5, IGFBP2, KLF2, MZB1, ECM2, GALNT11, CDKN2C,
SLC37A4, F2RL1, GSTM3, CTSE, JCHAIN, MCM7, NUP62CL, RAB1B, GNB2, STK26, INTS1, SPIB, HNRNPL, ANXA4, SLC1A1, SMURF2, RAB9A, PBX3, SYNE1, ETNK1, GAS1, ISL1, TSPAN13, C6, AKR1B10,
AP2S1, OLFM4, BCR, NPY1R, COL14A1, GSDME, NAV3, OSBPL8, AADAC, RAD23B, CYP3A4, ADAMTS1, ADH1B, SLC6A8, CST6, MOK, RBM34, TST, KDM6A, ICAM2, SNCA, ZSCAN18, CNTN1, TSPO, ADH1C
